28d QND
Rattus norvegicus, Enrichr library TG GATES 2020

Set type: genes differentially expressed in rat or human cells and tissues after a compound
Resource: https://toxico.nibiohn.go.jp/english/

Genes (107):
- Abcg5 (ATP binding cassette subfamily G member 5)
- Abcg8 (ATP binding cassette subfamily G member 8)
- Acat2 (acetyl-CoA acetyltransferase 2)
- Acsm2 (acyl-CoA synthetase medium-chain family member 2)
- Adgrv1 (adhesion G protein-coupled receptor V1)
- Akr1b7 (aldo-keto reductase family 1, member B7)
- Akr7a3 (aldo-keto reductase family 7 member A3)
- Alas2 (5'-aminolevulinate synthase 2)
- Aldh1a1 (aldehyde dehydrogenase 1 family, member A1)
- Ammecr1l (AMMECR1 like)
- Angptl4 (angiopoietin-like 4)
- Apoa4 (apolipoprotein A4)
- Arhgap27 (Rho GTPase activating protein 27)
- Arhgef26 (Rho guanine nucleotide exchange factor 26)
- Asns (asparagine synthetase (glutamine-hydrolyzing))
- Tat (tyrosine aminotransferase)
- B3gnt2 (UDP-GlcNAc:betaGal beta-1,3-N-acetylglucosaminyltransferase 2)
- Banp (Btg3 associated nuclear protein)
- Bcl6 (BCL6, transcription repressor)
- Bdh2 (3-hydroxybutyrate dehydrogenase 2)
- Btg2 (BTG anti-proliferation factor 2)
- Ccdc167 (coiled-coil domain containing 167)
- Ccl5 (C-C motif chemokine ligand 5)
- Ccn2 (cellular communication network factor 2)
- Cnksr3 (Cnksr family member 3)
- Csgalnact1 (chondroitin sulfate N-acetylgalactosaminyltransferase 1)
- Cxcl9 (C-X-C motif chemokine ligand 9)
- Cyp1a1 (cytochrome P450, family 1, subfamily a, polypeptide 1)
- Cyp1a2 (cytochrome P450, family 1, subfamily a, polypeptide 2)
- Cyp3a23-3a1 (cytochrome P450, family 3, subfamily a, polypeptide 23-polypeptide 1)
- Efna5 (ephrin A5)
- Elapor1 (endosome-lysosome associated apoptosis and autophagy regulator 1)
- Eva1a (eva-1 homolog A, regulator of programmed cell death)
- Fam171b (family with sequence similarity 171, member B)
- Fbxo30 (F-box protein 30)
- Fcgr3a (Fc gamma receptor 3A)
- Fgf1 (fibroblast growth factor 1)
- Fgl2 (fibrinogen-like 2)
- Filip1l (filamin A interacting protein 1-like)
- Flii (FLII, actin remodeling protein)
- Foxa3 (forkhead box A3)
- Grem2 (gremlin 2, DAN family BMP antagonist)
- Gsta3 (glutathione S-transferase alpha 3)
- Gzma (granzyme A)
- Hacd1 (3-hydroxyacyl-CoA dehydratase 1)
- Idi1 (isopentenyl-diphosphate delta isomerase 1)
- Ier2 (immediate early response 2)
- IFI211
- Il34 (interleukin 34)
- Impa2 (inositol monophosphatase 2)
- Inhba (inhibin subunit beta A)
- Irf7 (interferon regulatory factor 7)
- Irs3 (insulin receptor substrate 3)
- Rerg (RAS-like, estrogen-regulated, growth-inhibitor)
- Kcnj15 (potassium inwardly-rectifying channel, subfamily J, member 15)
- Kcnk5 (potassium two pore domain channel subfamily K member 5)
- LOC100910237 (uncharacterized LOC100910237)
- LOC100911030
- LOC102549203 (uncharacterized LOC102549203)
- LOC102555644 (zinc finger protein 182-like)
- Lox (lysyl oxidase)
- Lpl (lipoprotein lipase)
- Lysmd4 (LysM domain containing 4)
- Mapkapk3 (MAPK activated protein kinase 3)
- Marcks (myristoylated alanine rich protein kinase C substrate)
- Mbp (myelin basic protein)
- Mrpl52 (mitochondrial ribosomal protein L52)
- Ms4a6a (membrane spanning 4-domains A6A)
- Mtmr7 (myotubularin related protein 7)
- Mx1 (MX dynamin like GTPase 1)
- Mycl (MYCL proto-oncogene, bHLH transcription factor)
- Nat8 (N-acetyltransferase 8)
- Nfe2 (nuclear factor, erythroid 2)
- Nqo1 (NAD(P)H quinone dehydrogenase 1)
- Olr59 (olfactory receptor 59)
- P4ha1 (prolyl 4-hydroxylase subunit alpha 1)
- Paip1 (poly(A) binding protein interacting protein 1)
- Pde4b (phosphodiesterase 4B)
- Pfkp (phosphofructokinase, platelet)
- Pnpla3 (patatin like domain 3, 1-acylglycerol-3-phosphate O-acyltransferase)
- Procr (protein C receptor)
- Prtg (protogenin)
- Rbms3 (RNA binding motif, single stranded interacting protein 3)
- Rgs2 (regulator of G-protein signaling 2)
- Sgk1 (serum/glucocorticoid regulated kinase 1)
- Slc16a13 (solute carrier family 16, member 13)
- Slco1a4 (solute carrier organic anion transporter family, member 1a4)
- Sox7 (SRY-box transcription factor 7)
- Sqle (squalene epoxidase)
- Stac3 (SH3 and cysteine rich domain 3)
- Steap3 (STEAP3 metalloreductase)
- Stt3a (STT3 oligosaccharyltransferase complex catalytic subunit A)
- Sult2a6 (sulfotransferase family 2A, dehydroepiandrosterone (DHEA)-preferring, member 6)
- Thoc5 (THO complex subunit 5)
- Tifab (TIFA inhibitor)
- Tle1 (TLE family member 1, transcriptional corepressor)
- Trim36 (tripartite motif-containing 36)
- Tsc22d1 (TSC22 domain family, member 1)
- Tstd3 (thiosulfate sulfurtransferase like domain containing 3)
- Ugt2b (UDP glycosyltransferase 2 family, polypeptide B)
- Ugt2b1 (UDP glucuronosyltransferase 2 family, polypeptide B1)
- Ugt2b34l1 (UDP glucuronosyltransferase 2 family, polypeptide B34 like 1)
- Vav2 (vav guanine nucleotide exchange factor 2)
- Vnn1 (vanin 1)
- Vps13c (vacuolar protein sorting 13 homolog C)
- Xiap (X-linked inhibitor of apoptosis)
- Zfp90 (zinc finger protein 90)
